# Eltanolone

Organism: Homo sapiens
Source: Enrichr library LINCS L1000 Chem Pert Consensus Sigs
Set type: genes differentially expressed after treatment with a drug or compound
Resource: https://maayanlab.cloud/sigcom-lincs/#/Download

Up-regulated or higher (242):
AATF ABCF1 ABLIM1 ACLY ACOX2 ACTC1 ADA2 ADIRF AHNAK AKR1B1 ALDH1A1 ANXA6 APLP1 APOBEC3B AQP3 ATIC ATP5MC2 AVEN AXL AZGP1 BAG3 BCS1L BDH1 BEX1 BHMT
BIN1 C1QBP CALML5 CAPG CAPN2 CAPN6 CASC3 CCND1 CD99 CDH6 CEACAM6 CHD1L CHMP6 CHN2 CHST15 CIT CKAP4 CLTB CNOT1 COL1A1 COL1A2 COL5A2 CPA3 CRABP2 CSF2RB
CXCL14 CYB561 CYB5A CYP2J2 DBN1 DDIT3 DDX42 DIDO1 DLK1 DNAJA3 DNAJC7 DSG1 DUSP1 ECPAS EIF1AY EIF3A EIF4EBP1 EIF5A EMP3 EPB41L4B ERAP2 FABP5 FADD FBL FGL2
FHL2 FKBP11 FKBP4 FOXF1 FRZB FST FSTL1 FXYD3 FZD2 GAL GALNT6 GLA GREM1 GRWD1 HLA-DQA1 HMGA2 HNRNPA1 HOMER2 HSPA4 HSPA6 HSPB1 ICAM2 ID1 IDO1 IFIT1
IFITM1 IFITM3 IGFBP6 ISL1 ITM2C JAM3 JCHAIN KCNJ15 KCNK12 KDM5D KRT13 KRT16 KRT6A KRT6B LAMA3 LASP1 LGALS1 LGALS2 LGALS3BP LGR5 LHPP LMNB2 LRP2 LRRC17 LTA4H
LTF LYZ MAN2A1 MAP4K4 MFAP2 MFAP4 MICALL1 MIF MINDY1 MLEC MPDU1 MPO MRPL23 MSRB2 MTMR11 MXRA8 MYBPC2 MYL6B MYLK MYOF MYRIP MZB1 NAT10 NDN NEFM
NELL2 NGRN NLE1 NME4 NOP2 NPY1R NQO2 NREP NT5DC2 NUCLEOLIN OAS1 OLFML2A ORC1 OXA1L P2RY14 PAAF1 PCBD1 PDCD11 PDLIM1 PDLIM4 PDZK1IP1 PGD PIGR PIH1D1 PIP
PLBD1 PLEKHA5 PRG2 PROM1 PSMB10 PSMB3 PSMC3 PSMC5 PTK2 PTP4A3 PTPRN2 PYCARD QDPR QPRT RBPMS RCAN2 RCN1 RET RGS4 RGS5 RPL10 RRP12 RTN4 RUVBL1 S100A7
SAP30BP SCGB1D2 SDC1 SECTM1 SELENOW SERPINA1 SERPINF1 SLC17A3 SLC25A13 SLC27A2 SLC4A4 SLC5A6 SMAGP SMARCAL1 SNRNP40 SORD SPAG7 SPATS2L SPINK5 SPRR1A STK39 SVIL TBCB TGFBI THOC6
TIMELESS TLK2 TOMM22 TPBG TRIB3 TRIM29 TTC1 TTC39A TTN UCK2 UGT2A3 UPF2 VILL VIM WDR18 XRCC5 ZNF423

Down-regulated or lower (248):
ABI1, ACBD3, ACSL1, ADARB1, AHR, AKAP11, ALB, ALDH5A1, ALOX5AP, AMIGO2, ANKRD12, ANXA3, AP5M1, APMAP, APOD, AREG, ARFGAP3, ARHGAP29, ARHGEF12, ARL4A, ARL6IP1, ASL, ATMIN, ATP6AP2, ATP6V1A,
BAZ2B, BCL3, BHLHE41, C1D, C1QB, CAMSAP2, CAPZA2, CAT, CAV2, CBLB, CCN1, CCNA1, CCNG2, CCR1, CD55, CD58, CDK1, CFI, CGRRF1, CHI3L1, CHIC2, CHSY1, CMC2, CMTM6, CNIH1,
COL4A3, COMP, CPD, CPNE3, CSGALNACT1, CTSB, CXCL13, CXCL2, CXCL8, CYP2E1, CYTH1, DCK, DCN, DEFB1, DEGS1, DERL1, DPYSL3, DUSP4, EFNA1, EGR1, EGR2, EGR3, EIF1AX, EIF1B, ELF3,
ENC1, ENY2, EPB41L2, ERMP1, F13A1, F2RL1, F5, FABP4, FAM3C, FBXO34, FBXO9, FOXO1, FRMD4B, FUCA1, FZD6, G0S2, G3BP1, GABARAPL2, GAS1, GCH1, GLS, GMFB, GMNN, GNPTAB, GOLGA7,
GOLGA8A, GOLPH3, GOLT1B, GPM6A, GPM6B, GPNMB, GPR137B, GPSM2, HACD2, HECA, HEY1, HOMER1, HP, HPRT1, HS3ST1, IDH1, IFI30, IFNGR1, IL13RA2, IL1R1, IL1RAP, IMPA1, INHBB, IRS2, JAG1,
KAT6A, KDELR2, KLHL2, KRAS, LAPTM4B, LAPTM5, LGALS3, LY75, LYPLA1, MAF, MAGEA3, MAOA, MAP3K5, MAPK1IP1L, MLF1, MMD, MMP7, MPC1, MSMO1, MXRA7, MYC, MYL12B, NAMPT, NAV2, NCALD,
NEDD9, NFIB, NNMT, NRBF2, NRN1, NTRK2, OLR1, OSBPL8, PAQR3, PCNA, PDGFRA, PDP1, PEG10, PELI1, PHLDA1, PHLDA2, PHTF2, PIK3R1, PKIA, PLA1A, PLA2G15, PLLP, POLR1D, POLR2K, PPP1R16B,
PPP4R1, PRELID3B, PRSS21, PSMG1, PSMG2, PTPRE, RAB11FIP1, RAB2A, RAB6A, RAD21, RAP1A, RAP2A, RARRES1, RBP4, RCN2, RDH11, RFK, RGCC, RIN2, RNASE1, RNF139, RNF144A, RORA, S100A2, SC5D,
SCAMP1, SCML1, SCPEP1, SDC2, SELENOP, SEPHS2, SGCE, SH3YL1, SLC19A2, SLC1A1, SLC25A32, SLC67A1, SNRPG, SOS2, SPP1, SPTSSA, SRGN, SRPX, STK17A, SUSD6, TACSTD2, TBPL1, TCF4, TDO2, TFAP2A,
TFRC, THAP12, THBS2, TMEM106B, TMEM50A, TMEM50B, TMX4, TRIB1, TSPAN5, TSPYL5, UBE2D1, UFM1, UGCG, VAPA, VPS26A, VPS4B, VSIG4, WDR47, WIF1, WT1, YES1, ZC2HC1A, ZNF768
